# Carfilzomib

Organism: Homo sapiens
Source: Enrichr library LINCS L1000 Chem Pert Consensus Sigs
Set type: genes differentially expressed after treatment with a drug or compound
Resource: https://maayanlab.cloud/sigcom-lincs/#/Download

Up-regulated or higher (247):
GLRX3, RNASE1, S100P, BAG2, LRP10, PIR, GNLY, GCLC, TMEM176B, SPRR1B, NNMT, KRT6A, MPPED2, PLXDC1, C3, ACSL1, VSIG4, NIT1, S100A9, PSMB2, SERPINH1, DEPP1, LYPD3, ATP6V1E1, PSMB3,
FCER1A, SCGB1A1, PSMD2, CYP26B1, TXNRD1, S100A8, PIEZO2, PPP1R15A, TSPAN15, DNAJB9, ZIC1, SNRPB, RINT1, RND3, IL15RA, AIM2, MAN2A1, KDM5D, MAPK6, SOD1, GCNT3, ZNF586, IST1, DMPK, ADIPOQ,
KRT6B, FOLR2, TDO2, EMC3, S100A2, LGALS8, ASNS, GLRX2, HOXB2, CXCL10, PSMD11, BHMT2, DPP4, NQO2, ACOT13, MYBPC1, ABHD4, SELENOP, RGCC, MAN2B1, CD55, REXO2, CHI3L1, RGS16, BTG3,
MSX1, SAR1B, CSF1R, HPSE, MEOX2, PSMC1, RELB, IFRD1, COPS4, SPON2, PSMD3, GOLT1B, CP, DHDDS, HPGDS, PERP, CCDC86, SSX1, GCLM, COG5, PROCR, KLK6, PSMD1, PSMD12, NPC1,
CLU, IMPA2, GABARAPL1, AHNAK2, PRDX1, TUBB2A, SHOX2, UFD1, C1QA, UBB, CNPY3, DCLK1, HCLS1, CLEC2B, AKR1C3, RAB9A, CD14, MAP3K8, NPLOC4, ME1, PSMB1, LDHA, GTF2B, NMB, STK17A,
ABCG1, GIPC1, DDX47, ATP6V0E1, SCRG1, PRL, TTC1, RTN2, AKR1C2, RRP15, KRT17, IL32, HSPB8, SLPI, IL18, HOPX, AK1, CXCL11, NAMPT, ALDH3A1, PSMA6, ATP6V1D, MAP7, DIO2, ALOX5AP,
CD163, SLC1A3, STAP1, CRY1, CALML5, LTF, GLRX, TXNL1, AKR1C1, GJA1, PSMD14, PSMB6, FLNC, ANOS1, HSPA4L, ALDH1A1, CXCL8, STAB1, SLN, PSMA3, TNNT1, STAM, CHI3L2, BPGM, RPS4Y1,
BLVRB, PSMC6, RIT1, PSMB5, POMP, KRT16, DDX6, INHBB, IDH3A, TNFSF10, SQSTM1, NXT2, ADAMTS5, OLR1, GABRE, PSMC2, AKR1B10, LAMA4, IL2RB, CRYAB, KLHDC10, KRT10, PSMB7, PEA15, POP4,
NGDN, SNCAIP, TGFBI, TRIP6, SLC3A2, SNX10, CXCL2, C1QB, ANGPT1, PFDN4, TPM4, DUSP14, DNAJB1, SLC7A11, UBR4, FBN2, CDK7, CTSL, ADM, MMP10, SOD2, MET, HSPA6, DNTTIP2, PLA2G2A,
PSMA1, BAG3, KLC2, SFN, CTH, CYB5R1, TIMP4, SPP1, FLOT1, HBP1, SRGN, MYL12B, ASS1, TIMM17A, NXN, HSPA1A, EIF1AY, DDIT3, RHOA, MLLT11, TXNDC9, DDX39A

Down-regulated or lower (244):
ABAT ACAT2 ACTA2 ACTN1 ADA2 ADD3 ADIRF AHCY AKAP1 ALCAM ALDH5A1 ALDH6A1 ALDOB ANXA6 AREG ARMCX2 ASAP1 ASRGL1 ATP5MC2 ATXN7L3B AUTS2 BBX BEX1 BLNK BUB3
C7 CAPN3 CARHSP1 CBR4 CBX5 CCNB2 CCNF CCNG1 CCP110 CD200 CD52 CDH1 CHEK2 CHMP4A CIAO3 CIRBP CLEC11A COL1A2 COLEC11 CRIP1 CRIP2 CRYBG1 CSGALNACT1 CTDSPL CXCL12
CYBA CYCS DACH1 DCXR DDAH1 DDB2 DDX42 DHFR DIAPH2 DKK3 DNTT DPEP1 DPYSL2 DUSP6 EBP EHD3 EIF2S3 EIF4B EIF5A EMILIN1 EMP2 ERAP2 ERI2 ERLIN1 FAIM
FAM111A FBP1 FGFR3 FKBP5 FRAT2 FST FTO FUBP1 GALNT3 GCHFR GGCT GMDS GNAQ GOLGA8A GOLGA8H GRAMD1C GREB1 GSPT2 GSTM3 GSTZ1 HADH HAT1 HELLS HNRNPA3 ID1
IDH2 IGFBP2 IGFBP5 IKBKB IMPDH2 INSR IRAK3 IRS2 KAT6B KCNAB1 KCNJ16 KLF2 KRCC1 LAGE3 LSM5 LTA4H LTBP1 LUM LY75 MARCKSL1 MAT2A MBNL1 MKNK2 MMD MPO
MRPS16 MSLN MST1 MYB MYBL1 MYH11 MYO1B MYO5C NDN NET1 NETO2 NFIB NPTX2 NPY NR2F1 NR2F2 NRGN NT5E NUCKS1 OARD1 OLFM4 PAH PAIP2B PAN2 PBLD
PBX3 PCDH9 PCYOX1L PDCD4 PDE10A PDIA3 PDZRN3 PEG3 PER2 PHF20 PIK3C2B PITPNC1 PLAT PLN PMS1 POU2AF1 PPP1R3C PPP3CA PRKCA PRKCB PRPS2 PRR7 PTGER2 PXMP2 R3HDM2
RAD54B RAP1GAP2 RAP2A RCN1 RGS4 RIPOR2 RNF128 ROBO1 RPS6KA2 RRS1 SCD SCG5 SCML1 SCUBE2 SERINC5 SERPINA1 SFRP1 SH3BGRL SH3YL1 SLC1A1 SLC1A4 SLC35E2B SLC35E3 SLC37A4 SLC39A4
SLC4A4 SMARCA2 SMC1A SOBP SORBS2 SORL1 SPARC SPIN1 SPINK1 SPINT2 SRSF6 STXBP2 SUCLG2 SVIL TFPI2 TGFA THYN1 TM9SF3 TMT1A TMX4 TOB1 TOX TP53 TRIM14 TRPM4
TSPAN4 TSPAN8 TSPYL5 TUBA1A UBE2C UBQLN2 UBR7 USP22 VCL WASHC4 WEE1 WFDC1 XPNPEP1 YWHAZ ZBTB18 ZC3H13 ZFP36L2 ZMYND8 ZNF423
